# BB-04-KA05_1uM

Organism: Homo sapiens
Source: Harmonizome dataset NIBR DRUG-seq U2OS MoA Box Gene Expression Profiles
Set type: drug perturbation
Association: gene-drug perturbation associations by differential expression of gene following drug perturbation
Measurement: gene expression by RNA-seq

Dose=1uM, N-[4-[3,5-bis(trifluoromethyl)pyrazol-1-yl]phenyl]-3,5-dimethyl-1,2-oxazole-4-carboxamide, IL-5 Production Inhibitors;IL-4 Production Inhibitors;IL-2 Production Inhibitors targeting IL2, IL4, IL5 (Novartis, 2740686)

Increased expression (25):
- GAPDH (glyceraldehyde-3-phosphate dehydrogenase)
- PPIH (peptidylprolyl isomerase H)
- VPS4A (vacuolar protein sorting 4 homolog A)
- RPL28 (ribosomal protein L28)
- OAZ1 (ornithine decarboxylase antizyme 1)
- MYL2 (myosin light chain 2)
- TMSB10 (thymosin beta 10)
- TRAP1 (TNF receptor associated protein 1)
- FKBP1A (FKBP prolyl isomerase 1A)
- RPS18 (ribosomal protein S18)
- PITX1 (paired like homeodomain 1)
- RPS16 (ribosomal protein S16)
- CDC20 (cell division cycle 20)
- ADRM1 (ADRM1 26S proteasome ubiquitin receptor)
- SPCS1 (signal peptidase complex subunit 1)
- MYL9 (myosin light chain 9)
- CALR (calreticulin)
- RRP9 (ribosomal RNA processing 9, U3 small nucleolar RNA binding protein)
- NUP93 (nucleoporin 93)
- M6PR (mannose-6-phosphate receptor, cation dependent)
- RPS2 (ribosomal protein S2)
- RPS24 (ribosomal protein S24)
- SAP30BP (SAP30 binding protein)
- UBL5 (ubiquitin like 5)
- ADAM22 (ADAM metallopeptidase domain 22)

Decreased expression (8):
PLIN2, JPT1, FAM177A1, NCOA1, PGRMC1, NELFE, TAF9, CNOT10

Link: https://pubchem.ncbi.nlm.nih.gov/compound/2740686
